# C2orf81

Organism: Homo sapiens
Source: CM4AI KOLF21J CRISPRi Gene Perturbation Atlas, Harmonizome

Up-regulated genes (283):
ABCA4 ACAP3 ACTR3C ACVRL1 ADAM11 ADAM18 ADAMTS15 ADGRD1 ADGRV1 AKR1C8 ALX4 ANKRD55 AOC3 APOL5 AQP4 ARAP3 ARHGAP29 ARL13A ARSI ART3 ATG9B B3GNT8 BAD BDKRB1 BMP2
BMP5 BSG BTLA BTN1A1 C1orf87 C1QL2 C20orf144 C5orf34 CABP4 CAGE1 CARD6 CATSPERZ CBX3 CBY2 CCDC120 CCK CCL27 CCNK CD177 CD33 CD48 CDKN2A CEP152 CERS3 CFAP161
CFAP61 CHN2 CHRNA10 CIMAP1D CIMIP2B CLDN14 CLEC4A CLUL1 CMPK2 CMTM5 COL14A1 COXFA4L2 CPED1 CPT1C CRTAM CRYBB3 CSAG2 CSMD2 CTXN1 CYB561A3 CYBA CYGB CYP26B1 CYP4A11 CYP4A22
DAB2 DDX43 DEFB108B DIAPH2 DLK2 DLX4 DNAJC28 DNLZ DSG3 DYRK3 EDF1 EFTUD2 EID2 EIF2S3B ELK4 EMP1 ENTHD1 ENTPD2 EPHA10 ERVFRD-1 ERVV-1 ERVV-2 ESPL1 F5 FAM240C
FBXO47 FCMR FLT4 FXYD2 GFI1B GGN GJC2 GLYAT GMNC GPR83 GPRC5A GREP1 GYPE HCRTR2 HDAC1 HELLS HES2 HHIPL2 HMGCS2 HRH4 HYAL2 IDUA IFT70A IKZF5 IL11
IL4I1 IL6 INPP4A IRF5 ITGBL1 KBTBD2 KCNA4 KCNH6 KCNJ5 KCNT1 KITLG KLF1 LCN10 LCTL LOC124903233 LRRC3 LRRC43 LRRC55 LRRC71 LRRTM1 LURAP1L LYPD2 MAGEC3 MAGIX MAPKAPK3
MATCAP2 MED30 MROH5 MSANTD5 MUC16 NAT16 NCAN NDC80 NHLRC1 NIBAN1 NPHS2 NPSR1 NTRK2 NUTM2G NXPH3 OASL OPRL1 OR52N2 OR5H2 OSBP P2RX7 PAQR9 PARVG PCDH12 PCDHA6
PCDHB10 PCDHB6 PDE6C PEAR1 PIK3C2G PLB1 PLCG2 PLET1 PLIN4 PNLDC1 PNMA8B POF1B POPDC2 PPP1R27 PPP1R37 PPP1R3E PRR7 PRSS22 PRSS55 PRX PTCD3 PTGS1 PTPN22 PTPRG RAB1A
RABEP2 RETNLB RHAG RHCG RIMS3 RNASE9 RNF187 ROPN1L RPA4 RPL23A RRH SDK2 SEL1L SELENOS SERPINA5 SERTAD3 SFRP4 SH3BGR SH3TC1 SIX6 SLC11A1 SLC17A1 SLC26A6 SLC2A5 SMIM17
SMIM24 SMIM45 SMYD1 SMYD4 SOBP SPACDR SPAG16 SPDEF SPMIP3 STBD1 STK32A STRC SUN3 SUZ12 TAGLN TAMALIN TAPBPL TCEA3 TCL1A TDRD9 TENT5C TEX12 THSD1 TMEM154 TMEM225B
TMEM52 TMEM86B TMOD4 TMPRSS6 TNKS TNR TRADD TRHR TRIM67 TRIM77 TXLNA TXNDC5 UBE3C UCHL1 UNC13C UPK1B VDR VILL VIPR1 VSTM2A VSTM4 WASF2 WDR87 YY2 ZBTB26
ZFP69 ZFYVE9 ZNF185 ZNF257 ZNF324B ZNF396 ZNF823 ZNF98
